Organism: Homo sapiens
Source: Harmonizome dataset LINCS L1000 CMAP Signatures of Differentially Expressed Genes for Small Molecules
Set type: small molecule perturbation
Association: gene-small molecule associations by differential expression of gene following small molecule perturbation
Measurement: gene expression by L1000 assay

Increased expression (115):
1060P11.3, A2M, ADD3, ADIRF, ALDH1A3, ANGPTL2, ANPEP, ANXA1, AP3S1, AQP1, ATF3, BTG3, CADM1, CAST, CAV1, CAV2, CCN1, CCN2, CLC, COL1A2, COL3A1, COL5A2, COL6A1, COL6A2, COLEC12,
CPE, CTSK, DEFA4, DPP4, DPYSL3, ECM1, EIF5A, EMP1, EPAS1, FABP4, FGFR3, FLT1, FPR3, FST, GJA1, GPNMB, HCAR3, HLA-DQA1, HOPX, IDO1, IFITM1, IGFBP5, IGFBP7, ITM2A, KCNJ2,
LAMP1, LAMP3, LCK, MAOA, MDFIC, MEF2C, MEIS2, MME, MMP9, MPP1, MSN, MT1E, MT1F, MT1G, MT1M, NIBAN1, NTS, OLFM4, ORM1, PCDH17, PCK1, PCSK1, PEA15, PLA2G2A, PLPP1,
PLS3, PLVAP, POSTN, PTGS1, RAPGEF5, RGCC, RGS5, RNASE1, RTN1, S100A8, SAT1, SCNN1A, SDC2, SERPINI1, SLC6A8, SLCO3A1, SPARC, SPARCL1, SPON2, TGFA, THBS2, THY1, TIMP3, TMEM158, TMEM47,
TMSB15A, TPD52, TRD, TRDV3, TRHDE, TRIM2, TSPAN7, UCHL1, UFD1, UGP2, VCAN, VEGFA, VTCN1, XYLT1, ZSCAN18

Decreased expression (145):
- CRNKL1 (crooked neck pre-mRNA splicing factor 1)
- SERBP1 (SERPINE1 mRNA binding protein 1)
- ABCF3 (ATP binding cassette subfamily F member 3)
- KYNU (kynureninase)
- KMT5B (lysine methyltransferase 5B)
- NOP56 (NOP56 ribonucleoprotein)
- CCNF (cyclin F)
- MYC (MYC proto-oncogene, bHLH transcription factor)
- RNMT (RNA guanine-7 methyltransferase)
- TOB1 (transducer of ERBB2, 1)
- CDK7 (cyclin dependent kinase 7)
- HSPA14 (heat shock protein family A (Hsp70) member 14)
- SFN (stratifin)
- TIMM9 (translocase of inner mitochondrial membrane 9)
- RAE1 (ribonucleic acid export 1)
- YTHDF1 (YTH N6-methyladenosine RNA binding protein F1)
- URI1 (URI1 prefoldin like chaperone)
- PIK3R1 (phosphoinositide-3-kinase regulatory subunit 1)
- TOMM70 (translocase of outer mitochondrial membrane 70)
- NR2F2 (nuclear receptor subfamily 2 group F member 2)
- DNAJA1 (DnaJ heat shock protein family (Hsp40) member A1)
- CHPT1 (choline phosphotransferase 1)
- JMJD6 (jumonji domain containing 6, arginine demethylase and lysine hydroxylase)
- TBP (TATA-box binding protein)
- DNAJB1 (DnaJ heat shock protein family (Hsp40) member B1)
- EHD1 (EH domain containing 1)
- KDM2A (lysine demethylase 2A)
- NET1 (neuroepithelial cell transforming 1)
- ASNSD1 (asparagine synthetase domain containing 1)
- DBF4 (DBF4-CDC7 kinase regulatory subunit)
- PLK2 (polo like kinase 2)
- TDG (thymine DNA glycosylase)
- NOTCH2 (notch receptor 2)
- SLC19A2 (solute carrier family 19 member 2)
- YWHAE (tyrosine 3-monooxygenase/tryptophan 5-monooxygenase activation protein epsilon)
- MED1 (mediator complex subunit 1)
- PPM1D (protein phosphatase, Mg2+/Mn2+ dependent 1D)
- BST2 (bone marrow stromal cell antigen 2)
- WIPF2 (WAS/WASL interacting protein family member 2)
- RET (ret proto-oncogene)
- XBP1 (X-box binding protein 1)
- RPL36AL (ribosomal protein L36a like)
- GRWD1 (glutamate rich WD repeat containing 1)
- TNFRSF10B (TNF receptor superfamily member 10b)
- COIL (coilin)
- TSPYL1 (TSPY like 1)
- RAB14 (RAB14, member RAS oncogene family)
- TOP2A (DNA topoisomerase II alpha)
- AGR2 (anterior gradient 2, protein disulphide isomerase family member)
- SIX1 (SIX homeobox 1)
- MSH6 (mutS homolog 6)
- TSKU (tsukushi, small leucine rich proteoglycan)
- B3GNT1
- CENPA (centromere protein A)
- TSPYL5 (TSPY like 5)
- MAPK6 (mitogen-activated protein kinase 6)
- CDC42EP4 (CDC42 effector protein 4)
- ADNP (activity dependent neuroprotector homeobox)
- SPDEF (SAM pointed domain containing ETS transcription factor)
- BAMBI (BMP and activin membrane bound inhibitor)
- PFKP (phosphofructokinase, platelet)
- TUBD1 (tubulin delta 1)
- TASOR2 (transcription activation suppressor family member 2)
- RPP25 (ribonuclease P/MRP subunit p25)
- HEXIM1 (HEXIM P-TEFb complex subunit 1)
- RANBP2 (RAN binding protein 2)
- IER3 (immediate early response 3)
- ACBD3 (acyl-CoA binding domain containing 3)
- ESR1 (estrogen receptor 1)
- CDC123 (cell division cycle 123)
- GATA3 (GATA binding protein 3)
- CA12 (carbonic anhydrase 12)
- DDIT4 (DNA damage inducible transcript 4)
- NFIB (nuclear factor I B)
- KPNB1 (karyopherin subunit beta 1)
- PCNA (proliferating cell nuclear antigen)
- RPP38 (ribonuclease P/MRP subunit p38)
- TMEM243 (transmembrane protein 243)
- PDGFA (platelet derived growth factor subunit A)
- GTPBP4 (GTP binding protein 4)
- GDI2 (GDP dissociation inhibitor 2)
- CCNA2 (cyclin A2)
- PNMA1 (PNMA family member 1)
- FOXO3 (forkhead box O3)
- IGFBP4 (insulin like growth factor binding protein 4)
- SUCO (SUN domain containing ossification factor)
- CSE1L (chromosome segregation 1 like)
- ENC1 (ectodermal-neural cortex 1)
- TBL1X (transducin beta like 1 X-linked)
- APPBP2 (amyloid beta precursor protein binding protein 2)
- SOX4 (SRY-box transcription factor 4)
- TLE1 (TLE family member 1, transcriptional corepressor)
- CLU (clusterin)
- SNAPC1 (small nuclear RNA activating complex polypeptide 1)
- MELK (maternal embryonic leucine zipper kinase)
- GABPB1 (GA binding protein transcription factor subunit beta 1)
- ATMIN (ATM interactor)
- UBE2C (ubiquitin conjugating enzyme E2 C)
- NQO1 (NAD(P)H quinone dehydrogenase 1)
- FOXJ3 (forkhead box J3)
- HSPA8 (heat shock protein family A (Hsp70) member 8)
- TACSTD2 (tumor associated calcium signal transducer 2)
- DCPH1 (damage control phosphatase 1)
- NFKBIA (NFKB inhibitor alpha)
- GALNT6 (polypeptide N-acetylgalactosaminyltransferase 6)
- CEBPA (CCAAT enhancer binding protein alpha)
- AURKA (aurora kinase A)
- POLE2 (DNA polymerase epsilon 2, accessory subunit)
- KIN (Kin17 DNA and RNA binding protein)
- PTGES (prostaglandin E synthase)
- KRT10 (keratin 10)
- CCNB2 (cyclin B2)
- PATZ1 (POZ/BTB and AT hook containing zinc finger 1)
- SCAF8 (SR-related CTD associated factor 8)
- CANT1 (calcium activated nucleotidase 1)
- UGCG (UDP-glucose ceramide glucosyltransferase)
- NUP62 (nucleoporin 62)
- RMND1 (required for meiotic nuclear division 1 homolog)
- CDC25A (cell division cycle 25A)
- DKK1 (dickkopf Wnt signaling pathway inhibitor 1)
- HES1 (hes family bHLH transcription factor 1)
- PRP4K (pre-mRNA processing factor kinase PRP4K)
- THUMPD1 (THUMP domain 1 NAT10 acetyltransferase adaptor)
- PCLAF (PCNA clamp associated factor)
- TPD52L1 (TPD52 like 1)
- TRIM16 (tripartite motif containing 16)
- FASTKD5 (FASTK mitochondrial RNA regulator 5)
- IMP3 (IMP U3 small nucleolar ribonucleoprotein 3)
- PNN (pinin, desmosome associated protein)
- POLG2 (DNA polymerase gamma 2, accessory subunit)
- IGF1R (insulin like growth factor 1 receptor)
- KRT14 (keratin 14)
- KRT7 (keratin 7)
- HSPH1 (heat shock protein family H (Hsp110) member 1)
- ZDHHC7 (zDHHC palmitoyltransferase 7)
- PARP2 (poly(ADP-ribose) polymerase 2)
- NRIP1 (nuclear receptor interacting protein 1)
- LARP4B (La ribonucleoprotein 4B)
- MLPH (melanophilin)
- TFF1 (trefoil factor 1)
- KDM5B (lysine demethylase 5B)
- NCOA3 (nuclear receptor coactivator 3)
- NKX3-1 (NK3 homeobox 1)
- RPS11 (ribosomal protein S11)
- SRSF11 (serine and arginine rich splicing factor 11)

Gene set: BRD-K11927976_-666_MCF7_24.0_h_10.0_um
